# Rimonabant

Organism: Homo sapiens
Source: Harmonizome dataset DeepCoverMOA Drug Mechanisms of Action
Set type: drug perturbation
Association: gene-small molecule associations by differential expression of gene following small molecule perturbation
Measurement: protein expression by mass spectrometry

High expression (99):
MBP, MRPL57, TIMM10B, PRELID3B, NIBAN1, RPL34, TOX2, DOHH, ZNF226, SERINC5, ZMYM5, RPL36A, APOB, ZNF564, LMBRD1, VMA21, TSR2, MEST, DOLK, NRP1, UPP1, LIPA, SEL1L3, PRELID1, N4BP2L2,
MT1L, LDHD, NR1H2, TMEM98, SGTB, ZNF397, SLFN5, LASP1, PDGFC, MCFD2, ALDH1A1, DUS4L, GDF15, SUPT7L, JDP2, MPDU1, RBCK1, RPL26, CKS2, MARCKS, PCDH1, DYNLL2, SLC7A5, PAQR4, IFRD1,
ALAS1, ZNF362, COA3, ERP29, NR1D2, CEBPZOS, LEPROTL1, TM7SF3, FAM241B, CR2, ATP8B2, ZNF446, PCK2, SLC7A11, EMP3, MT1X, ATF1, C2orf42, NFYB, DRC4, DHRS3, TFG, DENND5A, ELOB, CHKB,
KIF21B, ZNF22, TMEM41B, FDFT1, CALB2, TNNC2, GTPBP2, RPL36, LSM1, SLC25A30, SLC7A1, MRPL51, LAMA3, NRM, NHSL1, POLR2I, TRIB3, ZNF35, PLEKHJ1, COL7A1, ENO1, ADIPOR1, CLTA, GGT7

Low expression (99):
- DIPK1B (divergent protein kinase domain 1B)
- TMX2 (thioredoxin related transmembrane protein 2)
- DHRS2 (dehydrogenase/reductase 2)
- RNF145 (ring finger protein 145)
- CALU (calumenin)
- GALNT14 (polypeptide N-acetylgalactosaminyltransferase 14)
- TMEM161A (transmembrane protein 161A)
- PIP4P2 (phosphatidylinositol-4,5-bisphosphate 4-phosphatase 2)
- TMEM205 (transmembrane protein 205)
- COQ10B (coenzyme Q10B)
- DHDDS (dehydrodolichyl diphosphate synthase subunit)
- NUS1 (NUS1 dehydrodolichyl diphosphate synthase subunit)
- DNAJC1 (DnaJ heat shock protein family (Hsp40) member C1)
- LRFN1 (leucine rich repeat and fibronectin type III domain containing 1)
- NCAM1 (neural cell adhesion molecule 1)
- MYORG (myogenesis regulating glycosidase)
- TMEM230 (transmembrane protein 230)
- NOVA1 (NOVA alternative splicing regulator 1)
- PTPMT1 (protein tyrosine phosphatase mitochondrial 1)
- KCTD17 (potassium channel tetramerization domain containing 17)
- ZBED8L (ZBED8 like)
- SYTL2 (synaptotagmin like 2)
- C12orf60 (chromosome 12 open reading frame 60)
- TFAP2C (transcription factor AP-2 gamma)
- NCBP2AS2 (NCBP2 antisense 2 (head to head))
- SFI1 (SFI1 centrin binding protein)
- TSPAN5 (tetraspanin 5)
- RASSF8 (Ras association domain family member 8)
- COX10 (cytochrome c oxidase assembly factor heme A:farnesyltransferase COX10)
- INPP5J (inositol polyphosphate-5-phosphatase J)
- YIF1B (Yip1 interacting factor homolog B, membrane trafficking protein)
- CYP24A1 (cytochrome P450 family 24 subfamily A member 1)
- ARMC7 (armadillo repeat containing 7)
- BORCS5 (BLOC-1 related complex subunit 5)
- TTLL4 (tubulin tyrosine ligase like 4)
- ENDOG (endonuclease G)
- NDUFB8 (NADH:ubiquinone oxidoreductase subunit B8)
- GID8 (GID complex subunit 8 homolog)
- TMEM259 (transmembrane protein 259)
- GNB5 (G protein subunit beta 5)
- GALNT18 (polypeptide N-acetylgalactosaminyltransferase 18)
- CDKN1C (cyclin dependent kinase inhibitor 1C)
- ABTB3 (ankyrin repeat and BTB domain containing 3)
- DBF4 (DBF4-CDC7 kinase regulatory subunit)
- HIPK2 (homeodomain interacting protein kinase 2)
- MAGEA2 (MAGE family member A2)
- ZNF124 (zinc finger protein 124)
- ARHGAP44 (Rho GTPase activating protein 44)
- GRTP1 (growth hormone regulated TBC protein 1)
- DES (desmin)
- GAS2L3 (growth arrest specific 2 like 3)
- MCOLN2 (mucolipin TRP cation channel 2)
- TMC4 (transmembrane channel like 4)
- RGN (regucalcin)
- SLC16A7 (solute carrier family 16 member 7)
- ADAM19 (ADAM metallopeptidase domain 19)
- UBE2C (ubiquitin conjugating enzyme E2 C)
- HPCAL4 (hippocalcin like 4)
- RAB33B (RAB33B, member RAS oncogene family)
- LRRC28 (leucine rich repeat containing 28)
- HSH2D (hematopoietic SH2 domain containing)
- MED7 (mediator complex subunit 7)
- PKM (pyruvate kinase M1/2)
- NDUFAB1 (NADH:ubiquinone oxidoreductase subunit AB1)
- LINGO1 (leucine rich repeat and Ig domain containing 1)
- TMC5 (transmembrane channel like 5)
- BCL7A (BAF chromatin remodeling complex subunit BCL7A)
- DSTYK (dual serine/threonine and tyrosine protein kinase)
- CREG1 (cellular repressor of E1A stimulated genes 1)
- PCLO (piccolo presynaptic cytomatrix protein)
- HS6ST1 (heparan sulfate 6-O-sulfotransferase 1)
- FUNDC1 (FUN14 domain containing 1)
- SDHAF3 (succinate dehydrogenase complex assembly factor 3)
- LYST (lysosomal trafficking regulator)
- SCD (stearoyl-CoA desaturase)
- FAM124A (family with sequence similarity 124 member A)
- ETS1 (ETS proto-oncogene 1, transcription factor)
- TMPPE (transmembrane protein with metallophosphoesterase domain)
- RCAN3 (regulator of calcineurin 3)
- ZRANB1 (zinc finger RANBP2-type containing 1)
- SP110 (SP110 nuclear body protein)
- PDE2A (phosphodiesterase 2A)
- EEIG2 (EEIG family member 2)
- NEU1 (neuraminidase 1)
- CD274 (CD274 molecule)
- TOR4A (torsin family 4 member A)
- XDH (xanthine dehydrogenase)
- SDF2 (stromal cell derived factor 2)
- FUT1 (fucosyltransferase 1 (H blood group))
- RAD51 (RAD51 recombinase)
- ABHD18 (abhydrolase domain containing 18)
- COQ7 (coenzyme Q7, hydroxylase)
- FGFBP1 (fibroblast growth factor binding protein 1)
- HGH1 (HGH1 cochaperone)
- CA8 (carbonic anhydrase 8 (inactive))
- SPATA2L (spermatogenesis associated 2 like)
- KICS2 (KICSTOR subunit 2)
- APOBEC3D (apolipoprotein B mRNA editing enzyme catalytic subunit 3D)
- ARSK (arylsulfatase family member K)

Link: https://pubchem.ncbi.nlm.nih.gov/compound/104850
